Organism: Homo sapiens
Source: Enrichr library L1000 Kinase and GPCR Perturbations
Set type: genes differentially expressed after knockdown, knockout, mutation or overexpression of the named gene
Resource: https://clue.io/

Up-regulated or higher (300):
ABCA4, ACSBG1, ACSL6, ACTA1, ADD2, AFF2, AGXT, AKAP9, ALPK1, ALX3, ANAPC1, ANP32A-IT1, APBA3, APOBR, AQR, ARAP2, ASB4, ATP6V1H, ATP8B1, ATXN3L, AVPR1A, B3GALT2, BPHL, BRSK2, C5,
C6orf62, CA11, CACNA1E, CADPS, CAMK1, CCDC144A, CCDC40, CCKBR, CD22, CDH8, CEP290, CFAP46, CHD7, CLUH, CMKLR2, CNOT4, COL9A1, COLQ, COQ8B, COXFA4, CPA1, CPN2, CREM, CRHR1, CRISP1,
CRYBB1, CSNK1A1, CTSL, CUL2, DCAKD, DDR1-DT, DGCR6L, DLGAP2, DNMT3L, DOT1L, DRD3, DUSP14, DUSP8, EDA, EDDM3A, EFNA2, EMX1, EXT1, FAABTP, FAM215A, FBXW7, FCGR1A, FGF23, FLJ42627, FLRT1,
FOXE3, FRMPD1, FZD9, GABRA4, GARNL3, GLRB, GNRH1, GOLGA8G, GPR12, GPR21, GPR6, GPRC5D, GRM7, GRPR, H2BC8, H3-4, HAND2-AS1, HCG4, HCG9, HES2, HESX1, HEXA-AS1, HIC2, HLX, HOXA4,
HOXB3, HPS6, HRC, HS1BP3, HSPA6, HYAL4, IER5, IFIH1, IFNW1, IGF2-AS, IP6K2, IQSEC2, ISL1, ITGAM, ITGB1, JPH3, KBTBD2, KCNB2, KCND2, KCNMB3, KCTD13, KCTD17, KDM5B, KIR2DL3, KIR3DL1,
KIRREL1, KLHL1, KLHL29, KNL1, KRT35, KRTAP1-3, LAPTM4A, LINS1, LLPH, LMAN2, LOC100093698, LOC100272216, LOC100287483, LPAR2, LRP12, LRP1B, LRRC41, LRRC42, LRRN2, LYPLA2P1, MAGEB4, MAP2K5, MAP2K7, MATN3, MBTD1,
ME2, MED17, MGAT3, MGC13053, MICOS10P1, MLNR, MLXIP, MMADHC, MOG, MOGS, MRNIP, MRPL19, MTF1, MTRF1L, MYF5, MYL1, MYL11, MYO16, N4BP2L2-IT2, NCOA3, NDUFAF5, NISCH, NOL10, NOP16, NOTCH1,
NOX3, NPDC1, NR5A1, NTRK1, NYX, OR1A1, OR2B6, OR2C1, OR2J2, OR3A1, OR7C1, OR7E87P, OTULINL, P2RX2, PATJ, PCDH11Y, PCDHGB5, PDE12, PGAM1, PHLPP1, PIK3R2, PLCL2, PNN, PODNL1, POU3F3,
PPAN, PPP1R37, PPP4R2, PRDM10, PRDM12, PRKRIP1, PRO2964, PRSS1, PTH, PTPRN2, PYHIN1, QRSL1, RAB11FIP1, RAB40AL, RABGAP1L, RACK1, RAD50, RAPSN, RARS2, RASA2, RBM26, RGR, RGS12, RHCE, RIGI,
RNF103, RNF125, RNF19B, RNF2, RNF40, RPL10, RPL23AP7, RPL5, RPLP2, RPP38, RPS15, RPS6KA6, SAT1, SEPTIN2, SERTAD3, SFRP4, SFSWAP, SLC16A10, SLC8A2, SLC9A7, SNX29P2, SOCS2, SPTBN5, SUGP1, SUPT7L,
SYCE1L, TAF1A, TBX1, TBX5, TCF25, TFIP11, TMEM94, TNFRSF8, TNK2, TNNI1, TNNT2, TNRC6B, TPSAB1, TRAP1, TRHR, TRIM62, TSC22D4, TTC22, UFC1, ULK2, UNC45A, URB1, VENTXP1, VIPR2, VPS28,
VPS39, VRTN, WASL, WBP4, WDR73, WHR1, WNT1, XDH, YEATS2, YTHDC1, ZFHX2, ZNF135, ZNF154, ZNF222, ZNF224, ZNF292, ZNF407, ZNF471, ZNF574, ZNF576, ZNF589, ZNF675, ZNF696, ZNF79, ZXDB

Down-regulated or lower (300):
AARS1, ACAP1, ACAT1, ACOX2, ADAM22, ADCY10, AHCYL2, AMELY, ANO10, APBA1, API5, ARB2A, ARHGAP12, ARK2N, ARNT, ASIC2, ATAD3A, B2M, B3GAT3, BABAM2, BCCIP, BIRC5, BLVRA, BRCA1, BTBD2,
C11orf16, C1orf159, C1orf174, CACNG1, CASP6, CASR, CCDC70, CD248, CD3G, CD5, CD68, CDC14B, CDC42, CDC42EP4, CDCA8, CDK4, CDK5RAP2, CENPA, CENPB, CENPN, CENPO, CEP76, CFAP410, CFH, CHEK2,
CKAP2, CLCC1, CLCN1, CLIC4, CLSTN1, CMKLR1, CNIH3, CRH, CSN3, CSRP1, CUL5, CYB5A, CYBA, CYLC1, CYP19A1, DDX47, DHPS, DNM1, DPF2, DPF3, DUS2, EAPP, ECHDC3, EFCAB11, EIF2B3,
EIF4B, ELAVL4, ENO2, ENOSF1, EPHB2, ERMAP, ERO1A, EXOSC2, FAM114A2, FAM182B, FANCC, FBXW2, FIBP, FKBP3, FLT3LG, G3BP2, GABPB1, GABRA6, GAPVD1, GEMIN6, GET1, GGA2, GINS2, GLP1R, GLRX3,
GNA12, GNG12, GNPDA1, GORASP1, GPD2, GPR107, GRAMD1B, GSK3A, GSTM1, GSTT4, HADH, HDGF, HERC3, HFE, HNF4A, HR, HSBP1, HSD17B11, HSD17B4, HSPA14, HTR6, ICAM3, IFT52, IFT56, IL22,
IL27RA, ILK, INTS7, ITGB3BP, KDM4D, KIAA0586, KIF14, KIF1C, KPNA3, KRT83, KYAT1, LARS2, LHX5, LIME1, LOC100506469, LOC440434, LPAL2, LYVE1, MAP3K12, MED21, MED4, METTL18, MGAT2, MLH1, MPHOSPH9,
MRE11, MTSS2, MXD3, NABP2, NCAPG2, NCBP1, NCOA4, NECAB3, NEDD8, NELL1, NMD3, NR1H2, NR2F2, NRP2, NSL1, NUP188, NUP37, OCEL1, OGG1, ORC2, OSMR, P2RY6, PAFAH1B2, PAK1, PARP2,
PARVB, PASK, PAX2, PCNT, PCYT1B, PCYT2, PDE3A, PEX5, PHLPP2, PIK3R4, PIMREG, PLK1, PLSCR1, POLA2, POLD3, POLE2, POLR2K, PPARG, PPL, PPP2R3C, PRDX6, PRIM1, PRKACG, PRL, PRPF18,
PSMA3, PSMB4, PTCD1, QPCTL, QSER1, RAB13, RAB4A, RABL3, RACGAP1, RAD9A, RALB, RFC2, RFC5, RHOT1, RNASEH2B, RPL15, RPL27A, RPL28, RPL31, RPL32, RPL39, RPLP1, RPP30, RPS13, RPS15A,
RPS23, RPS27, RPS4X, RSPH14, SAC3D1, SC5D, SCYL3, SEC11A, SEMA4F, SERGEF, SETD1A, SETD4, SH2B1, SH3GL1, SHANK1, SHCBP1, SIGLEC1, SIX6, SKP1, SLC22A14, SLC25A10, SLC25A14, SLC33A1, SLC37A4, SLC6A2,
SNRNP27, SNRPC, SNRPD3, SNTB1, SORBS3, SPCS1, SPDL1, SPTLC2, SREBF1, SRRM1, STARD8, SUCLG2, SUPT20H, SYT13, TACSTD2, TADA2A, TBXAS1, TECR, TIMELESS, TIMM23, TKT, TLR6, TMEM109, TMEM123, TMEM14A,
TMEM258, TNF, TRAPPC9, TRMO, TRMT2B, TUBD1, UBE2I, UBE2L6, UBE2N, UBE2S, UBL4A, UBR7, UNC119B, UNC5C, UNKL, UQCR10, USP1, VCP, WDFY3, WWTR1, YY2, ZNF143, ZNF226, ZNF280B, ZNF428

Gene set: GPR55 knockdown 96h A375
